Abiraterone acetate_NCI-H23
Homo sapiens, Harmonizome dataset Tahoe Therapeutics Tahoe 100M Perturbation Atlas

Abiraterone acetate perturbation in NCI-H23 cell line (Tahoe Therapeutics)

Set type: drug perturbation
Association: gene-drug perturbation associations by differential expression of gene following drug perturbation
Measurement: gene expression by RNA-seq

Increased expression (100):
- TXNRD1 (thioredoxin reductase 1)
- TFPI2 (tissue factor pathway inhibitor 2)
- HSP90AB1 (heat shock protein 90 alpha family class B member 1)
- KPNA4 (karyopherin subunit alpha 4)
- GRAMD1B (GRAM domain containing 1B)
- EEF2 (eukaryotic translation elongation factor 2)
- RTN4 (reticulon 4)
- TPM3 (tropomyosin 3)
- KTN1 (kinectin 1)
- SYNE2 (spectrin repeat containing nuclear envelope protein 2)
- DDX5 (DEAD-box helicase 5)
- AKAP12 (A-kinase anchoring protein 12)
- PABPC1 (poly(A) binding protein cytoplasmic 1)
- STAT1 (signal transducer and activator of transcription 1)
- MARCHF4 (membrane associated ring-CH-type finger 4)
- XPO1 (exportin 1)
- EIF2AK2 (eukaryotic translation initiation factor 2 alpha kinase 2)
- PLEC (plectin)
- ELL2 (elongation factor for RNA polymerase II 2)
- KLF7 (KLF transcription factor 7)
- NIPBL (NIPBL cohesin loading factor)
- YWHAZ (tyrosine 3-monooxygenase/tryptophan 5-monooxygenase activation protein zeta)
- CTTNBP2NL (CTTNBP2 N-terminal like)
- YES1 (YES proto-oncogene 1, Src family tyrosine kinase)
- RUSC2 (RUN and SH3 domain containing 2)
- SLC2A3 (solute carrier family 2 member 3)
- NFAT5 (nuclear factor of activated T cells 5)
- PRRC2A (proline rich coiled-coil 2A)
- CSNK1A1 (casein kinase 1 alpha 1)
- NFE2L2 (NFE2 like bZIP transcription factor 2)
- RPL3 (ribosomal protein L3)
- CSDE1 (cold shock domain containing E1)
- SIPA1L1 (signal induced proliferation associated 1 like 1)
- IGF2BP3 (insulin like growth factor 2 mRNA binding protein 3)
- CHD4 (chromodomain helicase DNA binding protein 4)
- MYH9 (myosin heavy chain 9)
- RASAL2 (RAS protein activator like 2)
- PPME1 (protein phosphatase methylesterase 1)
- TM4SF1 (transmembrane 4 L six family member 1)
- ADAM17 (ADAM metallopeptidase domain 17)
- GPHN (gephyrin)
- DYNC1H1 (dynein cytoplasmic 1 heavy chain 1)
- MSH6 (mutS homolog 6)
- IL6ST (interleukin 6 cytokine family signal transducer)
- CLTC (clathrin heavy chain)
- PCLO (piccolo presynaptic cytomatrix protein)
- PPP3CA (protein phosphatase 3 catalytic subunit alpha)
- ANXA5 (annexin A5)
- MYO10 (myosin X)
- IPO7 (importin 7)
- KIF5B (kinesin family member 5B)
- ETS1 (ETS proto-oncogene 1, transcription factor)
- BIRC2 (baculoviral IAP repeat containing 2)
- TMEM41B (transmembrane protein 41B)
- DENR (density regulated re-initiation and release factor)
- GATAD2B (GATA zinc finger domain containing 2B)
- YBX3 (Y-box binding protein 3)
- TOP2B (DNA topoisomerase II beta)
- SRSF5 (serine and arginine rich splicing factor 5)
- NAMPT (nicotinamide phosphoribosyltransferase)
- EIF4H (eukaryotic translation initiation factor 4H)
- ITGA2 (integrin subunit alpha 2)
- NCAPD2 (non-SMC condensin I complex subunit D2)
- ACTN1 (actinin alpha 1)
- WNK1 (WNK lysine deficient protein kinase 1)
- ZC3HAV1 (zinc finger CCCH-type containing, antiviral 1)
- DCBLD2 (discoidin, CUB and LCCL domain containing 2)
- MATR3 (matrin 3)
- DNAJC5 (DnaJ heat shock protein family (Hsp40) member C5)
- STC1 (stanniocalcin 1)
- KDM7A (lysine demethylase 7A)
- HSPD1 (heat shock protein family D (Hsp60) member 1)
- SFPQ (splicing factor proline and glutamine rich)
- PLSCR1 (phospholipid scramblase 1)
- SINHCAF (SIN3-HDAC complex associated factor)
- ARID1A (AT-rich interaction domain 1A)
- PHIP (PHIP subunit of CUL4-Ring ligase complex)
- HNRNPA1 (heterogeneous nuclear ribonucleoprotein A1)
- REL (REL proto-oncogene, NF-kB subunit)
- PFDN2 (prefoldin subunit 2)
- CRIM1 (cysteine rich transmembrane BMP regulator 1)
- RECQL (RecQ like helicase)
- JMJD1C (jumonji domain containing 1C)
- PCBP2 (poly(rC) binding protein 2)
- CDYL (chromodomain Y like)
- EIF3A (eukaryotic translation initiation factor 3 subunit A)
- RB1CC1 (RB1 inducible coiled-coil 1)
- HIVEP2 (HIVEP zinc finger 2)
- SNX9 (sorting nexin 9)
- CTSL (cathepsin L)
- KLF6 (KLF transcription factor 6)
- MYPN (myopalladin)
- SYNCRIP (synaptotagmin binding cytoplasmic RNA interacting protein)
- HELZ2 (helicase with zinc finger 2)
- AXL (AXL receptor tyrosine kinase)
- MKI67 (marker of proliferation Ki-67)
- AMOTL2 (angiomotin like 2)
- DDAH1 (dimethylarginine dimethylaminohydrolase 1)
- HNRNPH3 (heterogeneous nuclear ribonucleoprotein H3)
- CEP250 (centrosomal protein 250)

Decreased expression (100):
GAPDH, ITPR2, TMSB10, PTMA, IMMP2L, TAS2R14, HSPA5, ZCCHC7, MTHFD1L, AFF3, ERO1A, THSD4, HSP90B1, TANC2, PRELID2, ACTG1, PDE4D, PDE10A, ATXN1, KCNMA1, AEBP2, RAD51B, SCD, HMGA2, SHANK2,
GBE1, RPL35A, PRH1, RYR3, MCL1, FNDC3B, RPL37A, AGAP1, INTS6, EXOC4, RPS8, ATRX, EGR1, HLA-B, EHBP1, POTEF, RBM39, VIM, USP34, WNT2B, ASH1L, PPP6R3, CAMTA1, RPL37, VCL,
TPT1, RPS29, MBD5, CSGALNACT1, RPL31, SETD5, RAB7A, RPL26, SDK1, CUX1, ATG7, P4HB, PDLIM5, RPL11, RPS15, ZBTB20, RERE, GNB1, PYGL, NCOA7, MDGA2, PATJ, RPS21, SMYD3, RPS19,
ASAP1, ERC1, RPS27A, EIF4G3, DNAH14, BABAM2, RPS10, RSF1, TBC1D22A, LRPPRC, FMN1, GNAS, RPS6, LRCH3, RYK, BBX, GPATCH2L, RPL38, YWHAB, PHLDB2, RPS27, RPL28, KIAA1328, RPS24, DIAPH2
